CATG00000098831.1-ASO_C0013510_06-DEGs
Homo sapiens, Enrichr library FANTOM6 lncRNA KD DEGs

Set type: genes differentially expressed after knockdown, knockout, mutation or overexpression of the named gene
Resource: https://fantom.gsc.riken.jp/6/

Up-regulated or higher (89):
TRIM6, DNAJA4, ADGRG6, CCL7, NPTX2, CITED4, FLRT3, TENT5B, F2RL1, LRRN3, DDIT4L, RCL1, OGFRL1, TMED8, GJD3, INHBA, FLT1, FZD8, CARD10, KRT18, DUSP6, PLXNB2, TMEM26, POLB, CCN2,
CD82, TNFAIP2, RELB, DLL4, SH3TC1, ACP3, ENC1, SNPH, NMT2, NCEH1, CAVIN2, TGM2, SMPD3, PER2, LRATD1, TNFRSF6B, CKB, DLX2, PLPPR4, NFKBIE, ATOH8, DLL3, ODC1, CXCL1, MDM2,
ZNF253, ALDH1B1, INA, LFNG, PHLDB3, HENMT1, FRMD4A, POLR2A, PELI1, EPHA2, COL5A3, PHLDA2, PAG1, RNF122, COQ8A, TM4SF1, TGFB2, DUSP10, KAT2A, TNFRSF10D, PLK2, ZNF583, WNK4, ANPEP, PRSS23,
ZNF76, NECTIN1, TRIM6-TRIM34, HES1, NEDD9, ADRB2, ALDH1A3, CCL2, TGFB1, NEFH, SYNPO, E2F7, ADAMTSL4-AS1, ITPKA

Down-regulated or lower (324):
EPDR1, DMAC2, MIR574, ERV3-1, HEMK1, LOC124900254, HYAL3, WIPI1, GPSM1, CNIH3, NHLRC3, TBC1D16, OSBPL10, RAD18, ZNF438, MEF2A, TTC28, PTPRG, TMTC1, COL8A1, INPP5A, ERV3-1-ZNF117, URM1, EPHB1, THRA,
FLNB, PPP4C, NLGN4Y, KIF1B, ACLY, CMSS1, NUTM2A-AS1, EVA1C, FAM114A1, WTAPP1, RNF144A, ACYP1, LNCTAM34A, TTI1, UBR5, PRRC2C, MINCR, EVC, ATP2A1-AS1, MCOLN1, FOXL2NB, HMSD, MBNL2, NICN1, REV3L,
SRRM1, TMEM106A, MAST2, LDB2, UGGT2, PGM5, TMEM120B, DENND4A, MAML3, ITGAV, RASSF4, SLC20A2, HEATR6-DT, ARMC9, EPHB2, RFTN1, EFCAB11, ARID1B, SORT1, SLC9A9, TNIK, C6orf141, ZMIZ1, MRPS31, HMBOX1,
CA12, SUGP2, ZNF804A, PTPRD, TOX, ABI1, STXBP1, ZNF254, GALNS, KANK1, MTHFD2L, FLRT2, WDFY2, MCRIP1, RAB7A, POLA1, EEF2K, MTR, GSDME, PBX1, TBC1D31, TMSB15B, XRCC4, TAF1, SAMD5,
SPECC1L, HSPB2-C11orf52, SLC35D4, LYAR, GLUD1, HECW2, NAA80, DHRS4-AS1, RHOQ, ARNT2, ABHD17B, KCNE4, PCNX1, IFT81, RASAL2, DIAPH3, ZFP64, NCALD, MGMT, TMEM116, LINC01397, EFCAB13, CSMD2, MFSD8, PRRX1,
SEMA6A, NHS, WDR70, ADAMTS2, ABCD4, STRN3, PTPN14, DERA, TASOR2, THOC2, PALM2AKAP2, APBA1, KYAT1, TYW1, ANXA5, NFASC, XXYLT1, GLI2, SMIM14, TPTEP1, SLC22A4, TEAD1, SPECC1L-ADORA2A, PLEKHG1, CHCHD6,
LRRN4CL, GLI3, INPP4B, AHSA2P, SCFD2, AKNAD1, CASTOR3P, ME3, UBASH3B, PTGS1, DRC8, PDZRN3, EGFR, ABLIM1, GRTP1, VAV2, PARAIL, SPOCK1, ZBTB20, PTGS2, KIRREL1, ATP6V1G2, PLAGL1, EPB41, ROBO2,
CAMKK1, LINC00937, AIG1, SDHB, CYB5B, MKX, PCED1B, SIRPA, ANKRD29, CARMIL1, FAM86DP, IFI44, RIC8B, ABTB2, KIAA1217, MFSD11, DNAH5, PPP3CB, SNX25, DHRS1, NUPR1, EXOC4, TNS1, HS2ST1, SPOCD1,
HELZ, LINC01372, NSUN4, PHKA2, ALPK1, KHDC1, RORA, TRERF1, NSUN5P1, DCAKD, RBX1, PI4KB, IFI27L1, UQCC1, LMOD1, HSD3B7, GNAI2, SLC38A6, GLRX3, HDAC4, ARHGEF9, EP400, ST6GALNAC3, INSR, RBMXL1,
GRIA3, TRAF3IP2-AS1, SCN8A, EXOC7, BMPER, TRIP11, FOXO3, KIAA1328, CDK14, EOLA1-DT, FUBP3, RCAN2, LOC100130207, PLEKHM1, NRM, NFIA, HSD17B12, DLG5, CDK5RAP2, FOXN3, PGLS, CORO7-PAM16, SYNGR1, PXYLP1, TIAM2,
LOC105376156, RAC3, MIMS1, LBH, ZNF232-AS1, CAMK1D, LIMS2, GNPDA1, NAALADL2, SHANK2, ECHDC2, BDH1, RPAP2, CTIF, NRBP2, STAU1, GPC6, NTF3, INVS, FAM228B, BORCS5, MAP2, TRIM2, ATP10A, DDX11,
IL13RA1, DNER, VPS50, LENG8, RAB2B, STOML1, MYO18A, CLCC1, PLA2G4C, BMPR1B, DAAM2, PARN, CCDC14, TCTA, PRDX6-AS1, RAB11FIP5, SH2D5, ATP6V1G2-DDX39B, ZNF724, ADCY6, CARD19, ALG1L10P, USP54, OGG1, HCFC1R1,
TMEM255B, NUDCD3, UGGT1, MAMSTR, TTC27, CEMIP, PCOTH, MMP11, ELAVL1, IFT38, CAMTA2, EXOC6B, GALNT14, GPHRA, ZNF350-AS1, SCN9A, WRN, ZFP41, SEC16B, CLCN6, NCAM1, PTPRJ, RBMS1, RAB22A
